Organism: Mus musculus
Source: Enrichr library HDSigDB Mouse 2021
Set type: gene signatures collected for Huntington's disease research
Resource: https://www.hdinhd.org/

Genes (157):
Abi2, Add2, Akap12, Aldoc, Amer2, Amph, Ank2, Ap3b2, Arih2, Atp1a3, Atp1b1, Basp1, Btbd17, C2cd2l, Cacna2d2, Camk4, Camkv, Carhsp1, Caskin1, Cbx1, Cd47, Cep170, Ckap5, Clasp2, Coro1a,
Cpe, Crmp1, Cxadr, Cyfip2, Dab2ip, Dach1, Dbn1, Dcx, Dek, Diras1, Dlgap4, Dnajc6, Dpysl5, Dync1li1, Eif3d, Elavl4, Eno2, Epb41l1, Ephb2, Epn1, Ero1a, Fam169a, Fmnl2, G3bp2, Gap43,
Gbe1, Gdi1, Gls, Gna11, Gnao1, Gnaq, Gnb1, Gng2, Gpm6b, Gprin1, Gsk3a, Hk2, Hmga1, Hnrnpa1, Hnrnpab, Hpcal1, Igsf3, Iqsec1, Isyna1, Khdrbs1, Kidins220, Kif3a, Kif3b, Kif5c, Klc2,
L1cam, Lama1, Lamb1, Limk1, Luc7l2, Map6, Mapt, Marcksl1, Mtcl3, Mtpn, Myef2l, Myo5a, Nacad, Ncam1, Nckap1, Necap1, Nectin1, Nedd4l, Nefm, Neo1, Nfasc, Ngef, Notch1, Nova2, Npdc1,
Ola1, Pacs1, Pbx1, Pfn2, Pgap1, Pgk1, Pgm2l1, Plcb1, Plcb3, Plxna1, Podxl2, Ppa1, Ppfia3, Ppm1e, Ppp2r5d, Ppp3r1, Prph, Prpsap2, Prr36, Prrt2, Prss3l, Psip1, Ptbp2, Rab3a, Rac3,
Serpine2, Sf3a2, Slc2a1, Slc2a3, Slc3a2, Slc4a8, Slc7a5, Sms, Snap25, Snap91, Srcin1, Srsf3, Srsf4, Ss18l1, Strn4, Stx1b, Stxbp1, Sumo2, Sumo3, Sv2a, Syn3, Synrg, Syp, Syt1, Tab1,
Try5, Tsc22d2, Tubb4a, Vamp2, Vta1, Zc2hc1a, Zcchc17

Gene list: Proteins Depleted In HD Patient iPSC-derived Neurons Vs Control iPSC-derived Neurons PMID30768179
Study: PMID:30768179
